type 2 diabetes mellitus DOID-9352 human GSE23343 sample 895
Homo sapiens, Enrichr library Disease Perturbations from GEO

Study: GSE23343
Set type: genes differentially expressed in disease samples or models against controls
Resource: http://www.ncbi.nlm.nih.gov/geo/

Up-regulated or higher (253):
BUB1B, KIT, DHCR7, PLEKHN1, HKDC1, MARCO, OPRL1, MLIP, MGC2889, MARCHF4, HHAT, LOC100506553, FADS1, CCDC102A, LHX1, CWH43, PBK, IGKC, LOC100507557, HTR2B, PEG10, CDC42EP5, FOXO4, SPINK6, FLJ35816,
LRTM2, LOC101927274, LOC101929524, LOC100288194, LOC100131541, ATP6V0A4, SPMAP2, SCARA5, APOBEC3A, HOXA10, NPTX1, DEFB132, MALL, TUBB2A, ABCA3, LOC219690, IGK, IRX4, TMEM179, CFAP45, LOC101060553, UBE2DNL, LOC100510356, QPCT, FCMR,
LOC643659, CFAP54, CXCL1, DIO3, C20orf141, HLA-DRB3, SPANXA1, HMGCR, UBD, CLGN, KLK9, MAGEE1, LOC100996345, AQP1, HROB, IGSF6, CCDC178, ICOS, GAGE12E, SMTNL1, ULBP1, DEFA3, ADAD2, FNDC9, HAS1,
TMEM71, HCP5B, ITGB1BP2, FOXI1, PRM3, IGHV4-31, LGALS4, ICMT-DT, BSN, LOC400684, LOC440173, LOC100506992, LINC01255, CHRNA5, P2RY8, TNFRSF17, CXCL10, CXCL13, JAKMIP2-AS1, UPP2, SLC1A3, DUOX2, TMEM225B, BRCA1, IGHG3,
FAM170B, ST6GALNAC1, LOC101928851, FABP2, IGKV3D-15, H4C7, LOC388780, LOC100128374, XK, PP13439, PYCR3, FOXC1, MIR4500HG, DNM1P41, IGKV4-1, KRT13, TMEM100, FAM181A, NPPB, NSDHL, LTF, IGLV4-3, C1QA, UGT2B17, TTTY13,
CES4A, SIGLEC16, GCK, EGR1, SBSN, NKX2-8, TNMD, C9orf50, TLX1, TACC3, SNORD123, IGKV1OR2-108, IGHG2, PRSS16, CCDC74B, UBASH3A, GSTM2, REG3G, LINC02899, GPR153, PKIB, LOC100506406, EFEMP1, RNASE6, MAGEC3,
COL9A3, LINC02860, IGHV1-69, PLPP2, HMGCS1, LOC100288968, TSACC, LOC101928858, UBXN11, CD33, OR52K3P, GRM2, DLGAP5, EVA1C, ZNF749, IGLV2-23, ARHGDIG, SCD, GPR37, LOC100128751, SPINT1, HARBI1, VPS13A-AS1, UHRF1, LOC101929384,
FABP5, ANXA2P3, ZNF613, COXFA4L2, KHDRBS2, GSTM1, LOC101929312, PIK3IP1-DT, LYPD5, IP6K3, PRR7, CCL19, FIMP1, LIMD2, CXCL9, LEMD1, MOP-1, FKBP5, CYAT1, KCNIP2-AS1, AQP5, LOC646482, LINC00920, ABRACL, FMO1,
MEFV, SQLE, DKFZp451B082, DHH, LOC100505906, FGF13-AS1, LOC100287221, LOC652493, ITGA9-AS1, ZC3H12B, LOC730184, IL10RB-DT, BORCS5, HTRA4, MIR31HG, KLK14, LOC100505976, HTR3C, ELOVL6, LOC101928043, AKR1B10, KIF12, SAG, FAM238C, C5orf46,
CYBRD1, CYP11A1, DDIT4, OR1J4, GBGT1, PBX4, ALDH1A3, RAB38, PLK5, HSPB3, WFDC3, ANKRD36, LOC101929064, RRM2, MIR503, APCDD1L, KIR2DL5A, LOC100506259, DUX4L8, PRDM10-DT, RAPGEFL1, C5AR2, NUS1P3, TADA2A, LOC100506114,
FSD1, BTF3P13, TMEM209

Down-regulated or lower (347):
SRMS ALPL ACOT6 SLC67A1 WFDC12 LOC100506037 RBBP8NL CAPN13 LUZP2 FAHD2A LDC1P LOC101929224 IFNA17 TREM1 SNHG4 LOC100132167 MRAP2 LOC100510495 HSPC081 BPIFB2 TTTY12 TBC1D27P PRL REG1A S100A1
IL2RA DRD1 C16orf82 TCF15 PRSS55 TBKBP1 GKN2 LRFN4 TXK SEPTIN1 CCL26 GEMIN4 TSIX ITIH4 OVAAL C10orf95 EDARADD CYP2S1 ZDBF2 PIP5KL1 HHIPL2 LOC101929645 LOC101927131 RNF175 MEPE
CTDP1 LOC100130502 LINC01007 KRTAP1-1 MYOM1 PANX2 UBQLNL MAB21L4 WDR25 TNFRSF4 LOC100507140 SHBG TENM4 ESPL1 CCDC17 CLCNKA FAM241A INHBB LINC02209 LOC100506858 SNAPC4 PTPRCAP CCNB3 CFAP53 BABAM2-AS1
ANKRD30A LOC101929319 MIR124-1HG SERPINB2 HLA-DPA2 TUBB4A MXD3 KRT5 PRSS30P LOC100287421 LOC650293 MC1R MYL1 FIRRM GUCA2B LOC100507371 LMAN1L TTLL7-IT1 BTN1A1 KRT38 CARD18 DUX5 SLCO1A2 RHO ZNF74
SYT2 C1QTNF6 APRG1 MKRN3 PILRB TLR9 FOLR1 CHRM1 LOC253842 LINC01144 FLJ40288 SPESP1 LRRC55 TFF2 GPR32 INHA DLEU1 LOC101928580 ZNF861P FGF23 FOXP4 CDK3 PGA3 LOC400748 PRRT2
HRH2 SCP2D1-AS1 SLC18A3 XIRP1 UGT2A2 LINC00645 FAM151A TAS1R2 EPHA8 MUC3B ZNF529-AS1 KIF15 TAMALIN CARNS1 TMEM190 ZNF213-AS1 MDH1B OR10A5 PZP LOC101928797 CRYBB3 LOC100286987 BPIFC LOC100288412 LOC101928134
HESX1 TEKT4P2 KIRREL3-AS2 MT1M ZNF177 LINC01214 KRTAP4-5 RHBG EHMT1 HBG2 HSFX2 OR51B6 TMEM191A KIAA1210 ZNF763 CNPY1 H2BC13 TEX44 JUNB HOXD4 OXT LOC150051 KCTD17 C20orf204 KCNK13
LIAT1 GPT2 ZNF695 SCARNA2 BRPF1 PABPC1L2B SLC22A16 LINC00896 MNMIP1 TMEM125 LOC100132661 KRTAP4-11 XIST LOC441124 LOC613266 FKBP6 LOC100134361 ST7-AS1 CCDC142 TRPM2-AS HOXA-AS3 MAS1 LOC541473 LOC100510649 IFNA4
LOC100510678 SNAPC2 BTBD2 SAGE1 REN ADGRA1 TBXT RAET1E KRT24 FIBCD1 KRT14 PLXNB1 SLITRK3 AOC1 OCR1 TEKTL1 PPP1R14C RAB9B LCN15 MALRD1 TACR2 FLJ37201 ZPBP GLI1 AGO2
MSC SLIRP-OT1 TEDDM1 HBA1 RHBDL1 LOC100288310 LOC100287027 LOC100288104 HAAO DLG4 GGT5 LINC01015 CLIP2 RELT LOC100508797 HOXC5 OR2B3 LOC101929705 DDN ZNF484 MSI1 SPMIP5 IAPP TMEM254-AS1 RNF182
TSPEAR-AS1 IGFBP2 LINC01141 KRTAP4-1 EPHB4 RNF208 NWD2 ALPK2 TRAM1L1 CFAP47 LOC339874 OSGIN1 LOC100128334 TMPRSS12 MYH3 DEFB106A HMGB4 LOC100505478 LKAAEAR1 GPR158 CHRD NPTXR LOC101928731 NXPH4 NT5C
AMH LOC101928812 IFNA13 GARIN5A CYSLTR2 TSSK3 SETD1A SLC23A2 TDRD9 GRIP2 FOXM1 SLC1A2 PCDHB5 APOA5 SFTA1P LOC101927411 LOC647323 LOC100506445 TNFSF14 LOC399491 BTNL8 RDH8 ZNF507 RNF215 MCHR2
PCDHGA10 NMBR LOC101929279 ZNF610 ALG12 ADGRF3 ZCCHC12 LOC100509639 CRP TMEM59L NYAP2 BBS5 TMCO6 EGFR EFNA1 ANKRD23 P2RY11 HTR3B SARS2 SLC52A1 ZNF446 PRR9 GTF2A1L EXO1 KCNK16
VCY CHRM2 CCDC27 FEV CPO IL17C DRC4 CD19 LOC100505600 ISL1 SLC25A34 GATM-AS1 LINC01019 SLC12A5 HBB FAM9B OR12D3 POM121L12 LINC01342 LINC02912 GMNC LOC100289071
